Gene set: Genes Up-Regulated In HD Grade 4 Markers In Human Frontal Lobe (HG-U133B) GSE3790
Species: Homo sapiens
Database: Enrichr library HDSigDB Human 2021
Study: GSE3790
Set type: gene signatures collected for Huntington's disease research
Resource: https://www.hdinhd.org/

Genes (23):
AK4, AK4P3, BOC, BTNL9, CELF4, CHPT1, DRC11, FARP1, FGFR1OP2, FRA10AC1, GALNT16, IL17RB, LRRC4C, LTN1, NPHP3, PAPLN, PAX6, PRDM16, RUFY3, SLC25A37, STK17B, STON2, TGFB2
